# ZDHHC12

Organism: Homo sapiens
Source: CM4AI KOLF21J CRISPRi Gene Perturbation Atlas, Harmonizome

Up-regulated genes (227):
ABCB11, ACOT1, ACSM1, ADGRA1, AGXT2, AKNAD1, AMN, ARL14EPL, ASB15, ASCL1, BDKRB1, BIRC3, BPIFB4, C13orf46, C17orf78, C4orf51, CABP7, CALML6, CAPN11, CASQ1, CD274, CD79A, CELF3, CFP, CHCHD1,
CHI3L1, CHIT1, CIMIP2C, CIROZ, CIRSR, CLDN23, CLPSL2, CLRN2, CNTNAP4, COL16A1, COPS6, COQ3, CPSF4L, CSDC2, CST11, CUL2, CXCL9, CYP2C9, CYP4A11, DDN, DDX24, DNAAF6, DNASE2B, DRC5, DSPP,
DYDC1, DYNC1I2, EBI3, EGR3, EMC7, EPO, ERFL, ERICH6, EXOC3L1, FAM167A, FAM228B, FAM81B, FAM90A26, FCMR, FGD2, FGF23, FZD1, GAS2L2, GFI1B, GFRA4, GH1, GIPC3, GJA3, GMNC, GOLGA8R,
GPR55, H2BW2, H3-5, HBD, HGSNAT, HIKESHI, HRH1, HSD3B2, HSPB2, IDI2, IL5, IRAG2, IRX4, ITGAM, ITIH4, JRKL, KCNE2, KLRG1, KMT2D, LAP3, LDHC, LENG8, LONRF2, LRRC15, LRRC25,
LRRC36, LRRC56, LTBP2, MBOAT4, MFAP5, MMP17, MNDA, MOGAT3, MPP4, MRLN, MRPL15, MS4A13, MS4A5, MTNAP1, MTNR1B, MYO1F, NCKAP1L, NKAP, NLRP3, NOTCH2NLB, NPPB, NR5A1, NRSN1, OPCML, OR5H6,
OR6B1, OR6F1, OR9Q1, OSM, OTOP2, P2RY1, P2RY8, PAGE4, PAXIP1, PCDHGB4, PGM5, PGR, PHLPP1, PITX3, PLCB1, PLEKHA2, PLOD3, PLXNB3, POLD2, PPEF2, PRG4, PRR18, PRR29, PRSS54, PSENEN,
PTH1R, R3HDML, RAB40AL, RAB7B, RASGRP1, RGPD4, RHBDD1, RHBDD2, RNF113B, RPA2, RPL30, RPL35, RSPH10B2, RXRB, SELPLG, SEM1, SEPTIN6, SH2D1A, SH2D1B, SHMT1, SIGLEC7, SIRPB2, SKAP1, SKOR1, SLC46A3,
SLC6A4, SLITRK2, SMIM23, SPATS1, SPDEF, SYNGR4, SYT5, TAL2, TAS2R9, TBC1D3C, TCHH, TCL1A, TEDDM1, TEKT5, TIGAR, TIMM50, TM4SF19, TMEM100, TMEM129, TMEM132E, TMEM272, TMEM40, TMEM41A, TMPRSS13, TNFSF10,
TNR, TREX2, TRIM15, TRIM55, TRIM74, TRPC5OS, TRPV6, TSGA13, TUBB3, TUBB8, TXLNB, TXNDC15, TYRP1, ULBP3, UROC1, WAS, WFDC1, WFDC9, WNT7B, XKR3, ZNF169, ZNF414, ZNF503, ZNF541, ZNF662,
ZNF829, ZNF835
